Set: BRD-K10846167_N-((1H-naphtho[2,3-d]imidazol-2-yl)methyl)-2-morpholino-9-(thiophen-3-yl)-9H-purin-6-amine_HCC515_6.0_h_10.0_um
Species: Homo sapiens
Database: Harmonizome dataset LINCS L1000 CMAP Signatures of Differentially Expressed Genes for Small Molecules
Set type: small molecule perturbation
Association: gene-small molecule associations by differential expression of gene following small molecule perturbation
Measurement: gene expression by L1000 assay

Increased expression (109):
- ALOX5AP (arachidonate 5-lipoxygenase activating protein)
- EFEMP1 (EGF-like fibulin extracellular matrix protein 1)
- ERAP1 (endoplasmic reticulum aminopeptidase 1)
- CD36 (CD36 molecule (CD36 blood group))
- HPGD (15-hydroxyprostaglandin dehydrogenase)
- ID2 (inhibitor of DNA binding 2)
- THY1 (Thy-1 cell surface antigen)
- JAG1 (jagged canonical Notch ligand 1)
- COL1A2 (collagen type I alpha 2 chain)
- ISG15 (ISG15 ubiquitin like modifier)
- IFITM1 (interferon induced transmembrane protein 1)
- H2AC6 (H2A clustered histone 6)
- FABP4 (fatty acid binding protein 4)
- TCIRG1 (T cell immune regulator 1, ATPase H+ transporting V0 subunit a3)
- 1060P11.3
- CD163 (CD163 molecule)
- LPL (lipoprotein lipase)
- CD14 (CD14 molecule)
- ALOX5 (arachidonate 5-lipoxygenase)
- ADAM9 (ADAM metallopeptidase domain 9)
- GNA15 (G protein subunit alpha 15)
- EGR1 (early growth response 1)
- ATF3 (activating transcription factor 3)
- KRT6A (keratin 6A)
- MME (membrane metalloendopeptidase)
- S100A8 (S100 calcium binding protein A8)
- RNASE1 (ribonuclease A family member 1, pancreatic)
- IL7R (interleukin 7 receptor)
- SELENOP (selenoprotein P)
- KRT4 (keratin 4)
- CD24 (CD24 molecule)
- SSBP2 (single stranded DNA binding protein 2)
- H2BC8 (H2B clustered histone 8)
- EPHX1 (epoxide hydrolase 1)
- POSTN (periostin)
- TNFSF10 (TNF superfamily member 10)
- SLC6A8 (solute carrier family 6 member 8)
- FOSB (FosB proto-oncogene, AP-1 transcription factor subunit)
- MALL (mal, T cell differentiation protein like)
- PTP4A3 (protein tyrosine phosphatase 4A3)
- MT1M (metallothionein 1M)
- CD47 (CD47 molecule)
- PLA2G2A (phospholipase A2 group IIA)
- TCL1A (TCL1 family AKT coactivator A)
- SDC1 (syndecan 1)
- NRP1 (neuropilin 1)
- FBLN1 (fibulin 1)
- CLIC5 (CLIC family member 5)
- CDH1 (cadherin 1)
- CD9 (CD9 molecule)
- HES1 (hes family bHLH transcription factor 1)
- LPAR6 (lysophosphatidic acid receptor 6)
- MAOA (monoamine oxidase A)
- SERPINF1 (serpin family F member 1)
- TMEM230 (transmembrane protein 230)
- IGFBP3 (insulin like growth factor binding protein 3)
- DCN (decorin)
- GUK1 (guanylate kinase 1)
- RARRES2 (retinoic acid receptor responder 2)
- GADD45B (growth arrest and DNA damage inducible beta)
- GPX3 (glutathione peroxidase 3)
- XIST (X inactive specific transcript)
- AEBP1 (AE binding protein 1)
- CD177 (CD177 molecule)
- CEACAM6 (CEA cell adhesion molecule 6)
- KRT5 (keratin 5)
- MMP7 (matrix metallopeptidase 7)
- SFN (stratifin)
- COL3A1 (collagen type III alpha 1 chain)
- CD59 (CD59 molecule (CD59 blood group))
- TUSC3 (tumor suppressor candidate 3)
- CEACAM1 (CEA cell adhesion molecule 1)
- RUBCNL (rubicon like autophagy enhancer)
- CRABP2 (cellular retinoic acid binding protein 2)
- CXCL2 (C-X-C motif chemokine ligand 2)
- CYBB (cytochrome b-245 beta chain)
- PLAT (plasminogen activator, tissue type)
- EIF5A (eukaryotic translation initiation factor 5A)
- LTB (lymphotoxin beta)
- COXFA4L2 (cytochrome c oxidase hypoxia associated subunit FA4L2)
- TMEM176B (transmembrane protein 176B)
- PLBD1 (phospholipase B domain containing 1)
- IFI6 (interferon alpha inducible protein 6)
- TMSB15B (thymosin beta 15B)
- F13A1 (coagulation factor XIII A chain)
- TAX1BP3 (Tax1 binding protein 3)
- FOS (Fos proto-oncogene, AP-1 transcription factor subunit)
- S100A9 (S100 calcium binding protein A9)
- VSIG4 (V-set and immunoglobulin domain containing 4)
- HLA-DQA1 (major histocompatibility complex, class II, DQ alpha 1)
- IFT57 (intraflagellar transport 57)
- MMP9 (matrix metallopeptidase 9)
- FST (follistatin)
- RNASE6 (ribonuclease A family member 6)
- ALDH3A2 (aldehyde dehydrogenase 3 family member A2)
- GNG10 (G protein subunit gamma 10)
- KRT13 (keratin 13)
- CSTA (cystatin A)
- CD48 (CD48 molecule)
- NPR3 (natriuretic peptide receptor 3)
- CHI3L1 (chitinase 3 like 1)
- IL13RA2 (interleukin 13 receptor subunit alpha 2)
- CLDN3 (claudin 3)
- NUPR1 (nuclear protein 1, transcriptional regulator)
- PCOLCE2 (procollagen C-endopeptidase enhancer 2)
- H2BC21 (H2B clustered histone 21)
- ME1 (malic enzyme 1)
- CTSZ (cathepsin Z)
- VEGFA (vascular endothelial growth factor A)

Decreased expression (181):
TBP, RBM12, RPL38, PLAGL2, SACS, SYNJ2, IMP3, ZNF281, BAG3, NRIP1, MSH6, KYNU, AURKA, TRIM32, ELF1, BLMH, ASXL2, CRKL, TEX10, DUSP4, FOSL1, JPT1, USP22, RAE1, TOB2,
ARHGEF2, ZNF267, MEPCE, PIK3R1, RTF1, CDC25A, MTF2, TIPARP, TLE1, TP53BP2, HSPA2, KIFBP, SLC20A1, RGS2, SNRK, USP1, NFE2L2, GRWD1, PPP2R1B, ZNF189, RBM15, CCNF, DNAJA1, SGK1, FASTKD5,
SCAF8, SLC38A2, ARID4B, CANT1, TFF1, KDM5B, FRAT2, GLDC, DEFB1, KPNA2, CDKN1B, DNTTIP2, CHSY1, ZNF217, SLC38A1, CCNA2, PLK4, WAC, NRBF2, NET1, MRPS7, SEC24B, KEAP1, PSMD12, H2AX,
ENC1, NPAT, CLPX, MAPK6, CITED2, EHD1, SYNCRIP, JMJD6, WEE1, JADE2, RPL27A, YTHDF3, ALKBH1, XBP1, DBF4, CEBPZ, DUSP6, ADNP, KIF2C, ZNF451, NCK1, SMG8, CSRP1, CDK7, TSC22D2,
MCL1, FBXO11, FAM222B, PPIF, OBI1, DDX28, RPS11, DNMT3B, SLC19A2, RIOX1, GOSR1, GTF2E1, CLDN10, ASF1A, FBXO34, ZBTB38, KIF5C, MED1, EIF4B, PLK2, GPATCH8, KDM2A, HSPH1, BAG5, CDCA4,
JMJD1C, TCN1, ZCCHC8, SIRT1, WNT5A, NOL11, SECISBP2L, PPM1D, CHST2, MRPS30, SUV39H1, IRS2, DNAJB1, TNPO1, PRRC2C, ADO, COIL, CPS1, LMO2, HOMER1, UTP3, RCOR1, AFG2B, RREB1, GEMIN4,
RANBP2, UMPS, WIPF2, NUP62, SLC30A1, RPP38, ZC3H4, NAV3, NUP85, GSPT2, NAT1, FADD, CNOT4, TFF3, BCOR, PIK3R3, BAZ1A, BEX1, VAV3, WAPL, NOTCH2NLA, RNF111, AFF1, DYRK1A, SLC7A1,
AHNAK, RRS1, PLK1, CHERP, EIF5, SMAD3
